Organism: Homo sapiens
Source: KEA3, L1000FWD kinase drug targets library
Content: genes that change under drugs that target the kinase (L1000)

Genes (439):
RNF128, GRHPR, PALLD, CDC20, SYNE1, PIK3CA, RPS11, MRPL15, ABAT, CCNG2, COL1A2, ATP6V1H, NES, SOX9, TAPBPL, CEMIP, MACF1, PTP4A2, CCNA2, ING2, AUTS2, FOLR1, GOLT1B, FYB1, SNRPE,
AQP3, CD79A, ACTG2, HIC2, SLC43A3, SPRY2, PRKD1, COL14A1, ID2, RECQL, F2RL1, MCAM, AKR1C2, SLC19A2, IKZF1, PDE4C, CXCL8, RMDN1, APOD, INPP5F, ZFP36L2, ZFC3H1, OXTR, NFIB, IRS2,
RRS1, KRT1, DUSP14, EFNB2, IKBKE, IL13RA2, CYB5A, ELOC, RAB3B, BACH2, SLC6A1, ADIPOR2, PRSS3, LEPR, JAM3, TFAP2B, CYP51A1, TFPI2, CHAC1, TBXA2R, EGR1, HMGA1, ARID5B, LY75, CCN1,
ELANE, PDLIM4, GAS7, ITM2A, NAMPT, CAMP, GADD45B, SIDT2, PRKAR1A, PSEN1, TGM2, RRM1, EMP1, RBM3, TM4SF1, LCP2, MRTFB, MMD, PINK1, VPREB3, CHST15, PNMA2, SYNGR1, BPIFA1, SPOCK1,
PTPRE, PTPRM, CD3E, COL6A1, CD44, GPM6B, LYPD1, PDZK1IP1, TM7SF2, ORM1, VAMP8, GPC3, RAP1GAP2, HMGB2, THBS1, GSN, CASP6, CUX1, ADA2, CA2, OAS3, RHOBTB3, TGFB2, ASPA, SFTPA2,
KTN1, ZCCHC14, MAFB, TSPAN8, ENPP4, S100A9, LMNB1, AKAP8, FOXC1, TESC, TXN, MT1M, C1QBP, SELENBP1, AMDHD2, SCEL, SPEN, COL6A3, TXNDC9, CLDN1, CERS6, STOML2, HIRA, HNRNPL, CD24,
NUDT11, MFAP5, S100A8, PAWR, PCOLCE, SGPP1, PSMB1, PTPRD, KPNA2, UROD, CCNF, ITGA6, HPRT1, RABAC1, SERPINF1, VRK3, ISG15, S100A7, KRT6B, RABGAP1L, DLK1, CEACAM6, CXCL10, DST, DCTD,
SYNE2, PPOX, MME, IL2RG, HSD17B2, ABL1, PLXDC1, TRAF3IP3, LYZ, MS4A1, LRRC17, ATP5ME, ZFAND1, APOA1, IFI6, HSP90B1, AKR1C1, NID1, PAX5, NR1H2, ANK2, PROM1, PLAGL1, LBH, MATN2,
ARHGAP29, WFDC1, COBL, IGFBP3, MAOB, SRD5A1, PTGS1, DNAJC6, TMPRSS3, IL11RA, LAD1, ARMC1, HIP1R, TRIM22, SERPINA1, ZFP36L1, PPIG, TNFSF10, CD163, FGL2, SVIL, OAT, IGL, MARCKS, POLR1E,
TCL1A, HSPA8, MAN1C1, SDF2L1, VWF, RASSF2, SLC67A1, AMMECR1, TGFA, ITGAV, PIP, RCAN2, PRG2, KAT6B, ALB, IGHM, OPN3, NF1, HMGB3, TNS3, CD79B, FABP5, TNKS, PRKCH, SGCB,
OAS2, NAV2, SLC25A46, KRT14, MFAP4, PCP4, GRAMD1C, CCR2, RPL38, WASHC4, CCL20, CD200, QKI, ASPH, DARS1, BCL6, RRAGA, SFTPB, NRN1, DPT, PTX3, IGF2BP3, HSPA2, STC2, ABCC5,
OSMR, GAL, DRAM1, FGF1, AKAP9, MEIS3P1, CPS1, NIBAN1, DBT, TMEM158, GPX3, CBR4, NEDD4L, EIF1, TNNT1, ABHD4, PAEP, SYPL1, ACAT2, PIP5K1B, CAV2, ADAR, MPPED2, KLF6, DNAJB4,
ANOS1, SAP30, ANP32B, GSTO1, SERPINB1, DUSP4, SYBU, APOA2, ACKR3, TREM1, BASP1, CD83, RRAGD, MSLN, HK2, CXCL9, COPS5, DAXX, KCNN4, RNF114, PRPF4, CRISP3, HAT1, CDK14, HLA-DQA1,
UBE2J1, GSPT2, MRPL57, MPDZ, NUCKS1, ATP8B1, EDNRB, CALM1, LTF, ZC3H15, AK4, TXNIP, RAB29, CXCL3, SLC39A6, CDKN2AIP, PFKP, IGF1, POSTN, CDH6, CSRP1, MAGT1, DIPK1A, FRZB, F3,
GRSF1, CD96, BANK1, TSC22D1, AHNAK2, PTCH1, STC1, IFI27, PSD3, TMEM100, FNBP1, SSBP1, ATP2B4, CENPU, ERAP2, KRT18, CST3, DUSP5, UBR4, CP, SH3BGRL3, GIMAP6, MLF1, CPD, MAOA,
PDZD2, BEX4, MELK, DNAJB2, WLS, NOTCH2NLA, HGF, CNN1, PRDX2, CD14, KIF1A, CTNNA1, HES1, GDPD5, SEPTIN9, PEG10, ACSL1, CDC42, NNMT, PPP3CA, MMP13, DCT, MT1E, NR4A2, AFP,
TFF1, CXCL14, AGA, CRABP1, OLFM4, CHL1, SHANK2, KCTD12, SLC4A4, RETREG1, SEMA5A, OXA1L, SH2B2, ELOVL5, LCN2, HOXB7, CLTA, LTA4H, DUOX2, TRAPPC3, ARMCX2, NR2F2, TPR, SH3BGRL, PCK1,
AQP4, TPK1, RGS10, FAR2, IL6R, FADS3, CALML3, COX11, NAT1, RPS21, CD99, TERF1, PRRC2C, GPX2

Set: PRKCA CPC016 SKB 24H:BRD-K25875056-001-01-2:10
